Organism: Homo sapiens
Source: Enrichr library LINCS L1000 Chem Pert Consensus Sigs
Set type: genes differentially expressed after treatment with a drug or compound
Resource: https://maayanlab.cloud/sigcom-lincs/#/Download

Up-regulated or higher (241):
UTP3, SPON1, ANKRD10, TSPYL5, PI3, FARSA, GEM, CFB, PANX1, TWIST1, HNRNPAB, AMD1, ETS2, ASCL1, KPNA2, SLC39A14, CSK, CXCL5, UCHL3, HOOK2, DKC1, SCO2, CEBPG, CYCS, LRRC59,
ENTPD6, YTHDF1, AURKAIP1, GRPEL1, S100A14, MRPS2, RPL10, LSS, DACH1, UBE2G2, GPAA1, ZFP36L2, ROCK2, RFC5, TPD52, ISL1, ADO, CCND1, IMPDH2, REG3A, AGT, DHCR24, NOP16, NOAZFP, NSDHL,
ZNF593, CCL8, EFNB2, NAA15, TMPRSS3, TFRC, AKAP1, WDR43, PIEZO1, PTP4A3, THAP12, PAK1IP1, IRAK1, INSIG1, FASN, RSAD1, SACS, PRDX2, SCD, SMTN, GSPT2, IL32, PRMT1, ARFIP2, ELP5,
NPY, MRPS12, TIMM22, SOX9, PUF60, SLC5A6, PRUNE2, MFAP5, PRPF19, GREM1, CPE, MTCL1, PTGER4, GCH1, EXOSC4, FKBP1B, FLNA, MUC16, TMOD1, APOB, COL10A1, QDPR, PLN, BMI1, AKT1,
NOC3L, PLEKHF2, EBP, G3BP1, RDH14, PRR7, INSM1, HMGCS1, PBK, PFKL, SORD, LRRC15, KLK10, MRTO4, MCTP1, SLC25A1, SRSF10, UBE2M, GC, FASTKD5, EIF2S1, CXADR, CDC25A, RRS1, TIMM13,
RUNX1, ALB, NOP56, UBE2N, WDR3, ENO2, FEN1, PDE4DIP, FADS1, FHL1, CRY1, CYP51A1, AGTR1, TIMM9, DHCR7, DUSP7, APOC3, PCP4, SLC61A1, CHERP, SQLE, SDF2L1, HACD1, TMEM158, KLK7,
FTSJ1, RCAN1, CHRNA3, MMP3, CDC6, PUS1, SAC3D1, ATP6V0E2, PDLIM3, IMP4, ABCE1, DEFA5, MMP12, TFF1, MRPS30, DGAT1, FABP5, RET, OAT, SHLD2, DUS1L, GAL, PPRC1, RRP1B, MAK16,
GUCY1A1, CALB1, COASY, RRP8, F12, MSMO1, SLC39A4, SCML1, CXCL14, EEF1D, CXCL9, PREB, A1CF, APOA1, DGKZ, PCLO, REG1A, SST, PPIF, PDSS1, DDX39A, SFN, SLC7A1, CYC1, SLC25A32,
CRIP1, CAD, BOP1, TSLIG3A, CCN3, PUS7, TUBG1, MCAT, WSB2, THEM6, THY1, NDUFV1, CCDC86, SCN3A, SRM, FBXL15, FKBP5, SCG2, CLGN, RAP2C, TRMT1, KLHL41, IFRD2, SLC33A1, FJX1,
IDI1, ASPN, BAG5, SCUBE2, HDAC9, ALDOB, CNN3, ATG101, PCDH9, MGAT2, SPEN, CLASRP, UBE2S, HHEX, ADAMTS5, NXT1

Down-regulated or lower (248):
BTG1, BRD8, CLDN10, PSIP1, HSPA1A, PTPN13, KLHDC2, GULP1, KRT18, INTS3, BAG3, LANCL1, INAVA, BNIP3L, SLC39A8, CEACAM7, SGK1, MAP2K5, SFTPA2, SNX10, ACOT13, GPR37, MTUS1, GOLGB1, IGSF3,
ABCA8, CITED2, CA4, CCNG2, HSD17B11, SP110, CEACAM6, PIM1, FAXDC2, PHIP, CD3D, SLC2A3, AKR1C2, BPGM, USP9X, HSPA2, LDB2, SMARCA1, CTBS, SRGN, FZD2, GLRX, WWTR1, PNRC1, OAS1,
GABARAPL1, AQP3, ARHGDIB, TYROBP, MPDZ, CLPX, SPAG9, TFDP2, BAZ2B, OGA, PLAC8, SH3BGRL, EFNA1, RANBP9, AKR1C1, TFPI2, IFIT3, S100A11, ABCA1, SLC16A4, S100P, TAX1BP1, SLC26A2, GCC2, RBM47,
TGIF1, SORL1, HOPX, EAPP, PDGFD, RDX, AUTS2, MLLT3, GABARAPL2, EVA1B, ALDH1A3, HMOX1, YPEL5, ADGRG6, STAR, ZMYND8, WDTC1, UBE2B, JCHAIN, S100B, ZBTB20, STAT6, DENND3, LMO2, SP100,
DNAJB2, GNE, ATP9A, HBP1, ZFAND6, ADGRG2, LAMA4, SELENBP1, TXNRD1, FTH1, WIF1, ITM2A, NFATC3, EFHD1, TSC22D1, IGF2BP3, CHIC2, WDR26, ANXA1, GTPBP8, SCPEP1, CCDC28A, NBR1, COL4A5, IFITM3,
MGLL, LTBP2, EZR, SLC1A1, NR4A2, RASA1, PLLP, GALC, SNX3, FAM13A, S100A9, APOD, IFITM1, NFAT5, PHACTR2, SOAT1, SECISBP2L, CTSH, CTSC, AHCYL2, DHRS9, BDH2, SASH1, RFTN1, KDM3A,
COL5A2, PDCD4, PRDX6, CDK19, AMPD3, LPIN2, TGM2, KIF14, COLEC12, ABCG1, ALOX5AP, SELENOP, FRYL, BASP1, EDN3, DHX40, WNK1, GPR137B, PCLAF, PLEKHA5, LGALS8, MX2, TNFSF10, DMD, TRIM22,
AMIGO2, KMO, RGS1, IFI44L, LPXN, CAV2, AKAP7, NEK7, VAMP8, LAPTM5, SLPI, MXI1, MYO6, NPTX1, RARRES2, CLEC2B, SCGB1A1, CHMP5, IFIT1, NEDD9, RPS6KA5, FSTL1, RAB13, JARID2, P3H2,
CD55, ORAI3, TFPI, FEZ1, CLDN5, LCN2, MFAP2, MET, LIMCH1, SFTPB, TIMP3, RNF13, ISG15, FNDC3B, AQP1, MARF1, FBN2, C4BPA, LITAF, ABHD4, LRP10, OLR1, GRAMD1C, LGR4, IFITM2,
WNT5A, RAPGEF2, NDRG1, FOXO4, ERBB2, DENND1B, IGF1R, DUSP6, BACH1, WSB1, FLRT2, FN1, ADGRF5, DCAF6, RHOBTB3, MGP, BCAS1, DHRS3, CCR7, MBNL2, AKAP9, LXN, LDHA

Gene list: PKCbeta-inhibitor
